Organism: Mus musculus
Source: Enrichr library RNAseq Automatic GEO Signatures Mouse
Set type: genes differentially expressed between conditions of a GEO RNA-seq study

Up-regulated or higher (250):
Abcc1, Acod1, Acsl1, Adamts1, Adgre1, Adh7, Adhfe1, Adora2a, Agrn, Ak4, Aldoa, Ampd3, Anxa2, Aoah, Aqp9, Arhgap22, Arid3a, Atf3, Bcl2a1b, Bcl2a1d, Birc3, Blvrb, Bnip3, Bst2, C3,
Calcrl, Cat, Ccl2, Ccl3, Ccl4, Ccl7, Ccl9, Ccrl2, Cd14, Cd274, Cd40, Cd74, Cdkn2b, Cebpb, Cflar, Clec4d, Clec4e, Cmpk2, Coro1b, Crim1, Csf1, Csf3, Csprs, Csrnp1, Cxcl10,
Cxcl2, Cyria, Dcbld2, Dgat2, Dok7, Dusp1, Eaf1, Ehd1, Ero1a, Ets2, Fam20c, Fgd3, Galnt3, Gbe1, Gbp2, Gbp3, Gch1, Gclm, Gde1, Gdf15, Gm7609, Gm8797, Gpr84, Grap, Gsap,
Gss, Gstp1, Gsr, Gys1, H2-D1, H2-K1, H2-Q4, H2-T22, Hcar2, Hck, Heca, Helz2, Hilpda, Hk3, Hmox1, Cpd, Hp, Icam1, Ier3, Ifrd1, Igsf8, Ikbke, Il15, Il1a, Il1b,
Il1rn, Il4ra, Il6, Irf1, Isg15, Itga5, Itgb7, Itpripl2, Jak2, Junb, Kctd12, Lcn2, Ldha, Ldlr, Lrrc25, Ly9, Maff, Malt1, Mapkapk2, Mapkbp1, Marcksl1, Marco, Mcoln2, Mdm2, Met,
Mfap3l, Mllt6, Mmp12, Mtmr14, Mvp, N4bp1, Nfkb1, Nfkb2, Nfkbia, Nfkbiz, Niban2, Ninj1, Nlrp3, Nod2, Nrp2, Oasl1, Osbpl3, Osm, Parp10, Pcdh7, Pcx, Pde4b, Pfkl, Pgk1, Pgm2,
Pgrmc1, Pik3r5, Pim1, Plk2, Plod2, Plpp1, Plxna1, Ppfibp2, Prdx1, Prdx5, Prdx6, Procr, Prr13, Ptch1, Ptgr1, Ptgs2, Ptpn14, Pvr, Pxn, Rab11fip1, Rapgef2, Rasgef1b, Relb, Rhoc, Rhoq,
Rhou, Rassf4, Rnaset2b, Rnf149, Rnf19b, Rsad2, Saa3, Sdc4, Skil, Slc11a1, Slc11a2, Slc15a3, Slc16a3, Slc22a4, Slc25a37, Slc28a2, Slc2a1, Slc2a6, Slc30a1, Slc31a2, Slc3a2, Slc48a1, Slc6a9, Slc7a11, Slfn2,
Slpi, Smox, Snx20, Socs3, Sod2, Spsb4, Sqstm1, Src, Srxn1, St3gal1, St3gal3, Stx11, Surf4, Syk, Taldo1, Tap1, Tap2, Tapbp, Tarm1, Tbc1d9, Tent5c, Tlr2, Tm9sf4, Tma16, Tmbim4,
Tmem140, Tnf, Tnfaip2, Tnfaip3, Tnfrsf1b, Tnfrsf26, Tnip1, Tnip3, Tor3a, Tpi1, Traf1, Trex1, Tspo, Txnrd1, Tyk2, Uchl1, Urgcp, Usp18, Vegfa, Wfdc17, Xylt2, Zc3h12c, Zdhhc12, Zdhhc18, Zswim4

Down-regulated or lower (250):
2310002L09Rik, Abcd2, Acaa2, Acat1, Adss1, Amd-ps4, Anln, Apex1, Arhgap19, Asb10, Atad2, Ate1, Atp6v0d2, Aurka, B4galt6, Bambi, BC021767, Blvra, Brip1, Bub1, Bub1b, C1qb, C1qc, Ca12, Camk1,
Cbx3, Cbx5, Ccna2, Ccnb1, Ccnb2, Ccnd1, Cd200r1, Cd28, Cd93, Cdc20, Cdc45, Cdc7, Cdca3, Cdca7, Cdca8, Cdk1, Cenpa, Cenpf, Cenpi, Cerk, Cfh, Cgn, Clcc1, Cxcr4, Cytip,
Dab2, Dennd6a, Deptor, Dhfr, Dkc1, Dnajc9, Dtymk, Dusp7, Ect2, Eepd1, Efr3b, Ehd4, Eno3, Etv5, Evi2a, Fbxw4, Fen1, Fgd2, Fgd4, Fkbp3, Fkbp4, Frmd4b, Gatm, Gcnt1, Gcsh,
Glod4, Gm19680, Gm21970, Gmpr, Gna15, Gnptab, Gpr162, Gpr183, Gpr65, Gpsm2, Guf1, Gyg1, H1f3, H1f4, H1f5, H2ac20, H2az1, H2bc12, H2bc13, H2bc15, H2bc18, H3c15, H3c2, H3c3, H3c6,
H3c7, H3c8, H4c18, H4c3, Hacd4, Haus4, Hdac9, Hells, Hfe, Hip1, Hmgb1, Hmgn1, Idh3a, Il1rl1, Impdh2-ps, Ints10, Ipcef1, Iqgap2, Irag2, Ivns1abp, Kdm2b, Kdr, Kif11, Kif16b, Kif20a,
Kif20b, Kif23, Kifc1, Klhl6, Knstrn, L2hgdh, Lbr, Lgmn, Lmo2, Lratd2, Lsp1, Lyl1, Map3k1, Mbnl1, Mcm10, Mcm3, Mcm4, Mcm5, Mcm6, Mcm7, Mef2c, Mertk, Mgst3, Mki67, Mrc1,
Msh2, Msh6, Mthfd1, Mxd4, Myo5a, Naa10, Ncapg, Ncapg2, Ncaph, Nceh1, Neo1, Nfam1, Nlrc3, Npm3, Nrcam, Nsd2, Nuf2, Nup85, Nusap1, Otulinl, Oxct1, P2ry1, Paics, Parp1, Pbk,
Pclaf, Pcna, Pdxk, Pgap1, Pif1, Pkib, Pak1, Plau, Plxnc1, Pola1, Rpa2, Ppat, Ppil1, Prc1, Prkch, Pros1, Ptma, Ptms, Rab3il1, Rab7b, Racgap1, Rad51ap1, Rasa3, Rasgrp3, Rassf2,
Reps2, Rfc2, Rfc5, Rgs2, Rin2, Rnase4, Rnf144b, Rrm1, Rrm2, Rttn, S1pr1, Selenop, Serpinb1a, Sesn1, Sipa1l1, Skp2, Slc12a2, Slc16a1, Slc37a2, Slc46a3, Lat2, Smc2, Snx24, Snx5, Sptssa,
St6gal1, St8sia4, Stard9, Stmn1, Suclg2, Tacc3, Tfap4, Tfrc, Timp2, Tipin, Tlr8, Tmem106b, Tmem144, Tmem154, Tmem158, Tmpo, Tnni2, Tomm40l, Top2a, Tpx2, Uhrf1, Vps13c, Wwp1, Xpr1, Zranb3

Gene list: Garlic Extract Fruarg Lipopolysaccharide-Induced GSE87531 2
Study: GSE87531
